BRD-A18763547_-666_A375_24.0_h_10.0_um
Homo sapiens, Harmonizome dataset LINCS L1000 CMAP Signatures of Differentially Expressed Genes for Small Molecules

Set type: small molecule perturbation
Association: gene-small molecule associations by differential expression of gene following small molecule perturbation
Measurement: gene expression by L1000 assay

Increased expression (160):
1060P11.3, ACBD3, ARHGEF2, ARL4C, ARMCX1, ARNT2, ASNS, ASS1, ATF3, AZGP1, BEX4, BTG1, BTG2, C6orf62, CA2, CD52, CD55, CDC42BPA, CDC42EP3, CDKN1A, CHI3L1, CLDN3, CLIC5, CPE, CRABP2,
CTNND1, CXCL10, CXCL11, DDIT3, DIPK1A, DNAJB9, DNMT3A, DPP4, DUSP1, EIF2AK3, EPAS1, ETS2, EXT1, F11R, FEZ1, FST, FTH1, FUT1, FZD1, GADD45A, GAGE3, GAS6, GFPT1, GLRX, GOLGA4,
GPNMB, GRB7, GREM1, GSDMB, GTPBP2, GUSBP3, H2AC6, H2BC5, HERPUD1, HMOX1, HSPA13, HSPA6, IER5, IGFBP5, IGHM, INAVA, INSIG1, IPO13, IRF9, ISG20, JAG1, JUN, JUND, KCNJ2, KLF4,
KLF5, KRT23, LGALS3, LGALS4, LRP12, LY96, MAN1A1, MARCHF3, MEST, MIR22HG, MMP1, MS4A12, MTSS1, MUC2, MYO1D, NBPF10, NCF2, NEBL, NFKBIA, NPIPB3, NT5E, NUCB2, NUPR1, OPTN, ORM1,
P2RX4, PAPSS2, PCSK1, PEG3, PELI1, PID1, PIK3CA, PLA2G4A, PLEKHM1, PLPP3, POU2AF1, PRUNE2, PTN, PTPRC, PTPRO, RELB, RGCC, RPS6KA2, RRAGC, RTN2, RUBCNL, SAMSN1, SARS1, SAT1, SATB2,
SCG5, SCGB1D2, SCGB2A1, SCGB2A2, SDC1, SEL1L, SERPINB2, SLC17A5, SLC38A1, SLC38A2, SLC7A11, SLC7A7, SNAI2, SOCS2, SOD2, SOX11, SOX9, SQLE, SQSTM1, SULF1, TBC1D8B, TFPI2, TMEM158, TNFRSF17, TPP1,
TRDV3, TRIB3, TRPS1, VAMP1, VEGFA, WARS1, WIPI1, XIST, ZFP36, ZNF165

Decreased expression (266):
ACOT7, ACSF2, ACTN1, AK4, AKAP7, AKR1C3, ALDH1A1, ALDH1A3, ALDOA, ALG6, ANP32E, ARHGAP19, ARL6IP1, ASF1B, ATAD2, ATP1B1, ATP6V0E2, AURKA, AURKB, BCLAF1, BDH2, BIRC5, BLM, BRCA1, BST2,
BUB1, CALD1, CARHSP1, CBR3, CCNA2, CCND1, CCNF, CDC123, CDC25A, CDC42, CDC45, CDC6, CDCA3, CDH2, CDK1, CDK6, CENPA, CENPF, CENPM, CENPN, CENPU, CEP55, CHAF1B, CHEK2, CLTB,
CNP, COA1, COL4A1, COL4A2, COQ2, CSE1L, CSGALNACT1, CTNNAL1, CTSC, CYBA, DBF4, DCK, DCPS, DCXR, DHFR, DKK1, DLGAP5, DNAJC9, DNMT3B, DTL, ECHS1, ECI2, EFEMP1, EIF4A3, ELK3,
EPB41L2, EXO1, EZH2, FABP5, FAM111A, FAM162A, FAM216A, FANCI, FEN1, FSTL1, GALNT2, GGCT, GINS1, GINS2, GINS3, GPI, GPRC5A, GSTP1, GTF2H5, GTSE1, H2AX, HACD2, HADH, HAT1, HDAC1,
HJURP, HLA-DPA1, HLA-DPB1, HLA-DRA, HLTF, HMGN3, HNRNPD, HOXC6, HPRT1, HSPA14, ICMT, IFT25, IGF1R, IGFBP7, IL6ST, IQGAP2, ITGB5, JADE1, JPT1, JPT2, KANK2, KIF11, KIF15, KIF18B, KIF20A,
LAMC1, LIG1, LMNB1, LMO2, LSM4, LSM6, MAD2L1, MAP2K6, MARCKSL1, MCAM, MCM10, MCM2, MCM3, MCM5, MCM6, MCM7, MELK, MGP, MGST2, MKI67, MOK, MPHOSPH9, MRE11, MSRB2, MXRA7,
MYBL2, MYCBP, MYH10, NAT1, NCAPD3, NCAPG, NCAPG2, NCAPH, NEIL3, NIT2, NME4, NPY, NR2F2, NUDT1, NUP210, NUSAP1, OIP5, PAFAH1B3, PAICS, PARP2, PBK, PCCB, PCLAF, PCNA, PIK3R1,
PIMREG, PLAC8, PLK1, PLK4, POLA1, POLA2, POLE2, POLR3K, PRC1, PRDX3, PRIM1, PRKCH, PRPF4, PRSS23, PSCA, PSPH, PTTG1, RAD51, RAD54B, RFC2, RFC3, RFC5, RMI1, RNASEH2A, RPA1,
RPA2, RPA3, RPS11, RPS4Y1, RRM2, RUNX3, S100A2, S100A4, SAP30, SDHAF3, SEPHS1, SEPTIN11, SERPINE2, SET, SHCBP1, SKIC8, SKP1, SKP2, SLC19A1, SLC26A2, SMC2, SMC4, SNRNP25, SNRPD1, SNRPD3,
SNRPF, SORD, SORL1, SPAG5, SPARC, SPC25, SPDL1, SRSF3, SRSF7, STMN1, STOM, SUV39H1, TACC3, TAF15, TBC1D4, TCN1, TDP1, TFAP2B, TGFBR2, TIMELESS, TK1, TMEM14A, TMEM97, TMPO, TOP2A,
TPM1, TPX2, TRIM14, TRIP13, TSPAN8, TUBB, TYMS, UBE2C, UBE2N, UBE2S, UCP2, UGCG, USP1, VRK1, XPO1, ZWINT
